Organism: Homo sapiens
Source: Harmonizome dataset LINCS L1000 CMAP Signatures of Differentially Expressed Genes for Small Molecules
Set type: small molecule perturbation
Association: gene-small molecule associations by differential expression of gene following small molecule perturbation
Measurement: gene expression by L1000 assay

Increased expression (51):
SHB, MMP19, PLCB3, HSPA6, SH3BGRL, MAP7, RAB32, METRN, INSIG1, DRAM1, HOPX, GAS6, ABCC3, RNASE1, DDX17, H2BC8, FSD1, HMGCS1, PAPSS2, CXCR4, DSTN, FABP4, C2CD2, SORL1, INPP4B,
ZNF395, SDC1, THY1, ANPEP, SEPTIN4, VPS28, FDPS, RHOB, GSTA1, SIK1, XIST, CHST15, SLC6A8, TRD, SCARB2, EDNRB, SLC23A2, 1060P11.3, SCD, CLIC4, PLCB4, CPT1A, ALDH2, KLF6, TRDV3,
ST3GAL5

Decreased expression (99):
- ABAT (4-aminobutyrate aminotransferase)
- ADCY1 (adenylate cyclase 1)
- ADD3 (adducin 3)
- ADRB2 (adrenoceptor beta 2)
- AK4 (adenylate kinase 4)
- ALDH1A1 (aldehyde dehydrogenase 1 family member A1)
- ASCL1 (achaete-scute family bHLH transcription factor 1)
- ATP6V0E1 (ATPase H+ transporting V0 subunit e1)
- C1S (complement C1s)
- CCDC86 (coiled-coil domain containing 86)
- CCNB2 (cyclin B2)
- CDC42 (cell division cycle 42)
- CFB (complement factor B)
- CHI3L1 (chitinase 3 like 1)
- CHI3L2 (chitinase 3 like 2)
- CLU (clusterin)
- CMTM6 (CKLF like MARVEL transmembrane domain containing 6)
- CPE (carboxypeptidase E)
- CSTA (cystatin A)
- CXADR (CXADR cell adhesion molecule)
- CXCL8 (C-X-C motif chemokine ligand 8)
- CYBA (cytochrome b-245 alpha chain)
- DLK1 (delta like non-canonical Notch ligand 1)
- DNAJC12 (DnaJ heat shock protein family (Hsp40) member C12)
- DTNA (dystrobrevin alpha)
- DYRK2 (dual specificity tyrosine phosphorylation regulated kinase 2)
- ENOPH1 (enolase-phosphatase 1)
- FABP5 (fatty acid binding protein 5)
- FABP7 (fatty acid binding protein 7)
- FN1 (fibronectin 1)
- FOLH1 (folate hydrolase 1)
- GABRP (gamma-aminobutyric acid type A receptor subunit pi)
- GAS1 (growth arrest specific 1)
- GCH1 (GTP cyclohydrolase 1)
- GDF15 (growth differentiation factor 15)
- GPC3 (glypican 3)
- GRIA2 (glutamate ionotropic receptor AMPA type subunit 2)
- GTPBP8 (GTP binding protein 8)
- H4C3 (H4 clustered histone 3)
- HOMER1 (homer scaffold protein 1)
- IFRD2 (interferon related developmental regulator 2)
- IGFBP2 (insulin like growth factor binding protein 2)
- ITM2A (integral membrane protein 2A)
- KIF5C (kinesin family member 5C)
- KRT15 (keratin 15)
- LGALS3 (galectin 3)
- LMO2 (LIM domain only 2)
- LTF (lactotransferrin)
- LUM (lumican)
- MAMLD1 (mastermind like domain containing 1)
- MB (myoglobin)
- MGP (matrix Gla protein)
- MME (membrane metalloendopeptidase)
- MMP7 (matrix metallopeptidase 7)
- MSMB (microseminoprotein beta)
- MT1X (metallothionein 1X)
- MYBPC1 (myosin binding protein C1)
- MYO5C (myosin VC)
- NAMPT (nicotinamide phosphoribosyltransferase)
- NIBAN1 (niban apoptosis regulator 1)
- NPY (neuropeptide Y)
- NR1D2 (nuclear receptor subfamily 1 group D member 2)
- NRN1 (neuritin 1)
- PCLAF (PCNA clamp associated factor)
- PCSK1 (proprotein convertase subtilisin/kexin type 1)
- PEG3 (paternally expressed 3)
- PER2 (period circadian regulator 2)
- PIK3R1 (phosphoinositide-3-kinase regulatory subunit 1)
- PLAGL1 (PLAG1 like zinc finger 1)
- PLEKHB1 (pleckstrin homology domain containing B1)
- PPL (periplakin)
- PTX3 (pentraxin 3)
- RBP1 (retinol binding protein 1)
- RDH11 (retinol dehydrogenase 11)
- RETREG1 (reticulophagy regulator 1)
- RHOBTB3 (Rho related BTB domain containing 3)
- RNF167 (ring finger protein 167)
- RPL27A (ribosomal protein L27a)
- RPS11 (ribosomal protein S11)
- SCG5 (secretogranin V)
- SCGB2A1 (secretoglobin family 2A member 1)
- SERPINA1 (serpin family A member 1)
- SERPINA3 (serpin family A member 3)
- SET (SET nuclear proto-oncogene)
- SFRP1 (secreted frizzled related protein 1)
- SNHG32 (small nucleolar RNA host gene 32)
- SOBP (sine oculis binding protein homolog)
- SOSTDC1 (sclerostin domain containing 1)
- SRSF6 (serine and arginine rich splicing factor 6)
- STX1A (syntaxin 1A)
- STXBP2 (syntaxin binding protein 2)
- SYNGR2 (synaptogyrin 2)
- TEX10 (testis expressed 10)
- TF (transferrin)
- TFF3 (trefoil factor 3)
- TNNC1 (troponin C1, slow skeletal and cardiac type)
- WFDC2 (WAP four-disulfide core domain 2)
- WIF1 (Wnt inhibitory factor 1)
- ZNF185 (zinc finger protein 185 with LIM domain)

Gene list: BRD-K70792160_Akt inhibitor X_SKM1_6.0_h_24.0_um
